KLF7 (DataSet_01_340)
Homo sapiens, KnockTF

Method: differential expression after knockdown or knockout of a transcription factor or cofactor; direction is not given

Most changed genes, in the source's order (500):
ADGRG7 ANPEP VCAN IL24 NRCAM ANO4 ACTG2 ABCC9 CSF3 SLC27A6 TMEM156 HLA-DPB1 MMP1 TFPI2 VEPH1 ANXA6 GNG11 ERAP2 ZNF847P CXCL11 MME ADAM19 SYT1 MIR10B KIT
POPDC1 C3 FN1 POSTN LRRC17 IL13RA2 SLC2A9 SLC66A1LP IL6 SLITRK6 GSTM1 EREG CYGB IL33 DKK2 CCBE1 TUBA1A CSPG4 MMP2 ANTXR2 IL1B DSC1 SRPX2 THY1 CPVL
RIMS2 CASP14 KRT10 MSLN PBOV1 BBOX1 POPDC3 CD36 MSRB3 ICAM1 FOLR3 CCND3 TDRD12 UCP2 MIR135A2 MFAP5 G0S2 GJC1 SH2D2A KRT12 LAMB4 KLF12 VIT KRT1 TSPAN7
FNDC4 SGCE MMP12 FKBP10 LCP1 KATNAL1 DAPL1 IDO2 IFI44L ENG RHOU RPSAP52 DAB2 ALDH3A1 KRT3 MYEF2 MX2 CYP27B1 TMEM45A MYADM TAGLN3 TTLL7 TNC TMT1A KRT15
QPCT ITGB3 KLF7 MIR517C MCAM SERPING1 PGM2L1 SCARNA4 SEPTIN6 FMNL3 TNF MIR302A OLR1 MEF2C CLU DNASE1L3 SERPINE1 TCN1 UGT1A1 DSG1 AKT3 SELENOP CCL20 HSD17B2 ABCA1
NT5E CDYL2 CES1 KRT13 SECTM1 KIF3C FAR2 RAC2 PLAT AQP3 MOXD1 SEMA3C ALDH1A1 TBC1D1 VNN1 EGLN3 IFIT3 ANK2 CARD11 CRISPLD1 UNC93A STAT4 SPINK5 H19 ACP3
PLA2G4A TMEM100 PLXNA3 IL31RA CDH11 IGFBP6 AEBP1 CMPK2 NBEA CAMK2N1 DKK4 CD274 ANGPTL1 AGR2 CPA4 MAB21L1 PDE1A XKR9 HSPA2 LASP1 KYNU CHN2 MATN2 CSRP2 CORO1A
PALMD SERPINA1 LY75-CD302 CXCL10 CLEC7A GSTM2 PTGS1 EGF SULF1 TNIP3 OR6B2 LPAR6 CXCL14 MMP10 SLC9A9 EPHA4 ABI3BP STEAP2 S100A4 OVOL1 FAM3D MFHAS1 FAM133A SPIC TMOD2
ZFPM2 RAB1A BICC1 METRNL SUSD4 CTSK IFI44 PCDH18 BNIPL CDCP1 LIFR MAP1B SP110 GNRHR MMP3 RHOF CEP170 KRTDAP MYORG SLC10A6 IFIT2 NCEH1 RBM11 DOCK11 SLC16A6
SLC16A4 TTC7B PPP1R3C TRIM2 ITGA5 KCNMB4 ANGPTL4 LUM STX19 MIR646HG TLL1 HIRA SMURF2 PECR TLR5 TMPRSS4 NRN1 FADS3 MX1 KRT7 IL32 CRABP2 ANGPTL7 MSMB CRYAB
HMGN3 CCNE2 MFAP2 ALDH1A3 ATP10B LYPLA1 C12orf56 LYPD6B RDH12 SH2B3 MIR31 PIGZ FOXN1 GPR137B CAMK1D USP18 CPXM2 RSAD2 LOXL2 MEST RASGEF1B RASSF9 MYH14 TGFA TMPRSS13
HRNR PPM1K FRAS1 GNGT1 ENDOU POF1B DNAJB5 RASGEF1A ETS1 SNORD82 MACC1 PDE5A LAMB3 ARHGAP28 RNASE7 LRRC8C TPM2 UGT2B7 SNORD24 GPX3 ANKRD22 TRIM36 SLC41A2 SPINK6 MMP14
ADAMTS6 GRHL1 KLK7 MEIS1 KRT75 SORT1 RBM24 SULF2 RPTN SNORD68 FBN2 PGLYRP3 THSD4 ID2 CYP1A1 SBSN TM7SF2 NEK7 KCNQ5 RORA CYP2C18 KRT16 CHRNB1 NEBL KRT16P2
MIR519A1 SEC14L2 VSNL1 PIK3C2G AKR1B10 IVNS1ABP ANKRD36B CTPS2 CLXN FIBIN FGF5 PDCD1LG2 MCOLN2 SAMD9L RASIP1 MUC16 RNASEL ELF5 WNT5A KLF4 BCL2L10 PRELID1 COXFA4L2 TMEM92 P2RY2
SYNPO NRARP KRT23 KITLG RFTN1 KAT2B RNF26 STX2 MYL9 TNFSF18 FSTL3 RAB5B NTRK2 TSPAN33 CYLC1 STARD3NL PHYHD1 SCEL HIP1 SLC35B4 MIR202 DDX60L LPXN RASGRP3 DLX3
TCEA3 SUCNR1 PAPSS2 C1QTNF1 SLURP1 S100A7 ISM1 RAD21L1 MIR124-3 SEMA3D GPR68 ASPRV1 ATPSCKMT DUSP19 IGFBP5 PRKCQ CALCB TMEM62 ZNF77 DNM3 HOOK1 GATA3 ACSL1 ADAMTSL1 MAP2
CD1B ANKRD46 GSTM5 SNORA14B RAET1E GPX2 TIAM1 IGF1R PXT1 SNORD59A SDK1 IL20RA SLC27A2 RGMB C20orf203 DPM2 ANOS1 HSPG2 SLC39A2 ZG16B C7 SPHK1 PAQR5 PLBD1 SPRR1A
OR2T6 MYO3B RIDA TUBAL3 TAGLN GALNT6 AICDA IFITM2 EVI5 TMEM71 GRB10 ST3GAL2 NEFM LY6G6C NLGN4X SNORD42A PIM1 ZNF750 PEAR1 IFNAR2 HLA-DOB RASEF KRT34 LINGO2 TPCN1
PKIB SLPI SNORD48 FABP4 SLCO1B1 OAZ3 SPRY2 SULT6B1 NECTIN4 TMEM171 ABCA12 ARSJ RHOBTB3 SELENOM NMU FABP5 SPRR1B INA CDH13 ZFP14 APOE BNC2 DOLK DZIP3 TWF2
DAPK1 LY6D LY6K ZFP92 KCND1 SLC9A7 MPP7 FAP HOPX ALOX5AP MGLL SNORD38B SNORA1 MYO5C N4BP2 DUSP22 STX11 DEFB1 GJB4 SLC39A14 PI15 HLA-DPA1 CFAP299 ITGB8 ARHGAP31
